# Benproperine (phosphate)_SW 1271

Organism: Homo sapiens
Source: Harmonizome dataset Tahoe Therapeutics Tahoe 100M Perturbation Atlas
Set type: drug perturbation
Association: gene-drug perturbation associations by differential expression of gene following drug perturbation
Measurement: gene expression by RNA-seq

Benproperine (phosphate) perturbation in SW 1271 cell line (Tahoe Therapeutics)

Increased expression (100):
NUP58 ECT2 NAMPT ZNF292 FXR1 RBM39 HELZ PCBP2 TPX2 TOP2A ANKRD28 MIS18BP1 HNRNPA1 SETD5 HSP90AA1 HSP90AB1 SLC2A3 TFG LCORL NPM1 PJA2 TXNRD1 PDIA3 CKAP5 QKI
HSPA9 TTK CRY1 CCNL1 TIAL1 WDR45B PHC3 TRA2A ZBTB10 SYNCRIP EPB41L2 ATP13A3 LRRFIP2 CUL5 STAT1 ANLN COG5 CUL3 DIAPH3 ACBD3 BIRC3 DHX9 SNX14 WAC PPP1CB
PDS5B BCKDHB CDK17 ETNK1 FANCI HERC3 HMGB2 ADAM9 DYRK1A CKAP2 RAB22A TRIP12 TRPM7 GARS1 RPS6KC1 CDK7 PUM2 UBE2R2 MATR3 STT3B COG6 CARD16 YAP1 DHX15 RAB6A
NOP58 NUF2 CDC27 HMMR TOP1 TAF1D ADAM17 AKT3 PRKDC BUB1 MPHOSPH9 CPNE8 NCKAP1 MED13 CEP250 PTBP1 PABPC1 OLA1 HNRNPUL2 DPM1 TBC1D23 PTBP2 GAS2L3 INSIG2 SEC63

Decreased expression (100):
GAPDH VIM TMSB10 TPT1 CD44 FNDC3B ZC3HAV1 PALM2AKAP2 BASP1 ANGPTL4 PHLDB2 HMGA2 FMNL2 LDHA IGF2 ITGA2 PTMA PITPNC1 ZBTB20 ATM NT5E ZMYND8 MTHFD1L PRSS23 POTEF
SVIL AGAP1 LRRFIP1 SLC38A2 AKAP13 SERPINE2 SDC4 MACF1 ZSWIM6 GNAS MT2A DST CALM1 PLOD2 UACA ATXN1 BICD1 KCNMA1 IMMP2L FNDC3A RPL35A SMYD3 LOC112694756 SH3KBP1 TM4SF1
TIMP1 THSD4 NDRG1 CD55 PKM PNRC1 ACTG1 OSMR N4BP2L2 SERPINE1 PRKCA SEMA4B RPLP1 RIGI ATG7 RAI14 FMN1 DSCAM ANXA2 SLC25A37 VCL SQSTM1 FLNB SEPTIN9 GPC6
PMEPA1 FTH1 ERC2 PRR16 AKAP12 IGFBP3 PYGL STXBP1 BRIP1 PTK2 MCL1 ANO6 RAB7A HERC4 RABGEF1 TRIM56 ESYT2 GOLGB1 IRAK2 RALY HLA-A SOS1 IER3 EGR1 B2M
